# Gcn5 Embryonic Stem cells Knockout GSE67691

Organism: Mus musculus
Source: Enrichr library RNA-Seq Disease Gene and Drug Signatures from GEO
Set type: genes differentially expressed between conditions of a GEO RNA-seq study
Resource: http://www.ncbi.nlm.nih.gov/geo/

Up-regulated or higher (497):
Rcc2, Tmsb10, Fbxl19, Psmb4, Bnip3, Rdx, Ddx17, Cad, Cand1, Llgl2, Slc16a3, Hk2, Rhoa, Hmga1b, Hdgf, Rpl13, Map2k1, Eef2, Rpl6, Bbx, Cyp51, Pkm, Herc1, Serpine1, Ywhah,
Hmgcr, Rps3a1, Hsp90aa1, Eif3l, Psme4, Coro1c, Sptan1, Col18a1, Kpna2rt, Jund, Raly, Kpna2, Pals2, Hells, Fdps, Ube3c, Mat2a, Rps6-ps4, Cyb5b, Fkbp4, Rps27a, Ppia, Zdbf2, Brwd1, Ass1,
Hat1, Erdr1x, Yap1, Rps6ka6, Otud4, Msi2, Peg10, Tuba1a, Ahcyl, Col1a2, Cct5, Uba52, Tex10, Rpn1, Arcn1, Rock2, Purb, H3c3, Hnrnpu, Nr6a1, Gja1, Sparc, Fbn1, Mt1, Ipo7,
Actg1, Hectd1, Sf3b2, Ppp2ca, Slc25a1, Kdm5b, Nup98, Aff4, Snrpn, Ca2, Ccne1, Mtpn, Npm1, H3c2, Ccnd3, Lamb1, Tet1, Uggt1, Cox4i1, Gdi2, Rmnd5a, Rpl18a, Mapre1, Tuba1c, Sdc4,
Map4k4, Ube2s, Upp1, Plec, Vars1, Prdx1, Cdt1, Sms, Sfmbt2, H2ax, Prpf40a, Urb2, Ddx3x, Mcm7, Col3a1, Impact, Eif4g1, P4hb, Son, Snrnp70, Acta2, Ptp4a2, Macf1, Ogt, Eif3m,
Rbpj, Upf1, Sec31a, Tubb4b, Tspan9, Thbs1, Eif2s1, Eef1d, Tpi1, H2bc12, Gemin5, Matr3, Amd1, Tmsb4x, Vim, Cald1, Prdx2, Myh9, Rif1, Jade1, Jarid2, Ash2l, Hspb1, Cbx3, Hspg2,
Ehd1, Gm10123, Peg3, Pds5a, Ubqln1, Rps20, Mrpl45, Abcf2, Hnrnpk, Ncor1, Ddx39a, H3c1, Ran, Atp1a1, Aprt, Kif5b, Uba6, Kars1, Cdv3, Amotl2, Supt5, Tfpi, Inppl1, Prtg, Mt2,
Dag1, Atxn10, Zfp568, HIST1H2AP, Cct4, Pdk1, Ankrd17, Nmt2, Tpm4, Slc25a4, Setx, Myo5a, Cs, Mest, Ckb, ADSS, Ehmt2, Cnbp, Skil, Fat1, Calm1, Rpl10a, G3bp2, H2bc4, Marcksl1,
Lamp1, Scaf11, Col5a2, Pold1, Gapdh, Ahnak, Hspa8, Got2, Tpr, Tomm20, Ubc, Tcf20, Huwe1, Apoe, Cbx5, Ftsj3, Isyna1, Etf1, Pten, Myef2, H4c4, Kat7, Cmah, Cdh3, Aldoa,
Hdac6, Flna, Ap2b1, H2ac8, U2surp, Eno1, Birc6, Utp20, Tbrg1, Lrrc59, Ncoa3, Chd9, Smarca5, Lmtk2, Kpnb1, Rhox5, Gm38393, Nup62cl, Samd1, Prdx6, Calr, Smg7, Col1a1, Rbbp7, Ccng1,
Ubqln4, Nxf1, Tcp1, Mbtps1, Ss18, Mkrn1, Dnmt3a, Hspa5, Insig1, Vcp, H3c10, Soat1, Mlf2, Cltc, Ranbp2, Pak4, Dstn, Utf1, Gcsh, AU015836, Ywhaq, Cct7, Galk1, Mga, Plcg1,
Surf4, Cox7c, Odc1, Rpl10-ps3, Hspa4, Eif4b, Rpl3, Prrc2c, Gmps, Lgals1, Klf6, Ahctf1, Idi1, Nampt, Trim71, Etnk1, S100a6, Tomm22, Ywhaz, Tln1, Fabp3, Usp9x, Fbln2, Fgd1,
Wdr1, Mlec, Rex2, Fam169a, H3c15, Pcm1, Oaz1, Nup205, Fxr2, Mdn1, Trim27, Heatr1, Rlim, Asah1, Cnn2, Scd1, Lss, H2ac12, Polr1a, Lox, Ubr4, Atrx, H2bc11, Cacybp, Slc2a1,
Tpm1, Hnrnpf, H2ac13, Mob1a, Tnc, Pcmtd1, Ppa1, Cdc20, Scd2, Tagln, Plin3, Cemip2, Cnot1, Atp2a2, Eif1a, Dnmt3l, Etv5, Taok1, Hnrnpab, Anln, Gldc, Rpl24, Rpl7a, Hmgcs1, Eif4h,
Tpd52, Nacc1, H2ac10, Ptprf, H1f2, Cct3, Cul4b, Chd4, Mcm6, H4c18, Ube2d3, Ide, Lasp1, Cap1, Hmga1, Gpx4, Anxa6, Dnaja2, Rps7-ps3, Eif3d, Ldha, Cox8a, Nucks1, H3c13, Col6a3,
Ak4, Rsl1d1, Taf5l, Eif2s2, Ddb1, Rpl7, Gm42927, Col5a1, Def8, Atp5f1a, H4c1, Cmtm4, Zfp207, Herc2, Mybl2, Igf2bp1, Cldn4, Txnrd1, Hcfc1, Larp1, Dusp9, Noct, Pa2g4, Spp1, Hmgxb4,
Mtmr7, Sf3b3, Caprin1, Dlc1, Dppa3, Nopchap1, Cct2, Col12a1, mt-Co2, Pdia6, H4c2, Fem1b, Fasn, Gpi1, Morf4l2, Gm15459, Rpl10, Pfn1, Cdh1, Acaca, Tcf25, Smg1, Usp7, Suz12, Larp4,
H2ac11, Bex1, H3c6, Dnm1l, H2ac4, Bzw2, Got1, Nudt4, Vps35, Spred1, Bpnt2, Tubb5, Acly, Fau, Ywhag, Tubb3, Dbf4, Trim28, Rcor2, Sqstm1, Rpl36al, Arih1, Tfrc, Rpa1, Cse1l,
Jmjd1c, Nop53, Slc25a5, Tuba1b, Ctnnb1, Sec61a1, Lypla1, Klhl13, Usp24, Elovl6, Mrpl15, Xpnpep1, Msmo1, Prc1, Rpl27-ps3, Pgk1, Slc2a3, Sptbn1, Wnk1, Dst, Rai14, Ldlr, Srsf1, Cfl1, Msh6,
Vdac3, Abce1, Zfp710, Serbp1, Tnpo2, Usp10, Gatad1, Uck2, Ybx3, Mib1, Mcm5, H3c11, Itgb1, Fgfr2, Nsd1, Pgam1, Snd1, Tmem72, Mapk1, Pank3, Pim1, Krt8, Cul7

Down-regulated or lower (497):
Alg13, Gm9843, Parp1, Ncapd2, Asnsd1, Sfrp1, Tpt1-ps3, Ttc3, Gnas, Pspc1, Recql4, Atg14, Hdac4, Cct8, Hap1, Bckdha, Senp3, Lancl1, Timeless, Xrcc5, Rbm26, Hdac1, Rps6, Cpsf1, Rps3a3,
Galnt6, H3f3b, Gm28661, Sin3a, Fam117b, Slc20a1, Eprs1, Uhrf1, Akap1, Rpl35rt, Zc3h13, Psmd1, Sh3bp4, Trh, Lefty1, Cd9, Sucla2, Ganab, Parp2, Creb5, Aqr, Rps18, Fastkd2, Phlda2, Ahsa1,
Tmem39a, Esco2, Rpl37a, Arl14ep, Lefty2, Rnf17, Aldh2, Foxo3, H2az1, Pde12, U2af2, Jam2, Stag3, Mreg, Pnn, Pald1, Rpl8, Wsb1, Pitrm1, Idh2, Aamp, Dis3, Tcte2, Dtymk, Wdhd1,
Sfxn1, Snrnp200, Rps19, Nop58, Nedd4, Metap2, Psme2, Nasp, Lars1, Rack1, Mpzl2, Dhrs4, Hycc2, Nifk, Ppp1r7, Mlh3, Gnl3, Abcb7, Eif3b, Kif20b, Ybx1, Rps13, Hck, Wapl, Hnrnpd,
Als2, Ice1, St13, Hexim1, Cripto, Nup58, Eef1g, Bub1b, Rpl22, Mfap1b, Ftl1, Ankrd28, Rps2-ps10, Dis3l2, Fstl1, Ppip5k2, H3f3a, Rps23-ps1, Rpl36a-ps2, Txnip, Acin1, Slc7a7, Zfp217, Ddx39b, Rps13-ps2,
Uba1, Slc7a5, Nbeal1, Selenoh, Dnajc13, Top2b, Kpna3, Gm12481, Pabpc1, Ildr1, Nabp1, Rpe, Anapc4, Ei24, Ppp4c, Bcat1, Rnf25, Klhl24, Mbtd1, Ppp4r3a, Hsp90ab1, Srrt, Dkc1, Rplp2, Agfg1,
Rpl15, Pcnt, Fn1, Nid2, Prmt1, Rad51, Akap11, Rbbp4, H2bc15, Bap1, Asns, Ilkap, Sgk1, Rpl13a, Wdr77, Rbm5, Reg2, Hnrnph1, Psat1, Litaf, Bnip3l, Rps9, Rps10, Dnpep, Sepsecs,
Spata13, Taf15, Pdzd4, Nucleolin, Rps29, Pck2, Hnrnpm, Zfp992, Grb10, Myo10, Pou5f1, Eif1, Epcam, Smc4, Naa50, Dll1, Relch, Rps23, Eef1b2, Pdhb, Cstf3, Psip1, Parg, Rps5, Ahcy,
Klf4, Epha2, Hjurp, Tsc2, Gls, mt-Nd1, Ubald2, Rpl4, Rps3a2, Mfap1a, Stat3, Bora, Gm15500, mt-Nd3, Slc25a36, Lta4h, Thrap3, Atic, Mcf2, H2az2, Vps4b, Uchl3, H2ac25, Diaph3, Lars2,
Anxa11, Nars1, Pola1, Serinc3, Ipo5, Rps2-ps6, Eif3a, Cbx1, Pikfyve, Serf2, Mllt10, Ywhae, Eed, Gm15501, Bzw1, Ttc5, Pcnp, Igfbp2, Cars1, Dnajc3, Rps16, Ccdc107, Actb, Hnrnpdl, Gab1,
Atad5, Abcc4, Trim35, H1f5, Cdca2, Gm7536, Rps12-ps3, Pign, Rpl5, Alkbh1, GM15662, Mphosph8, Cops8, Gm10275, Fbl, Rpl10-ps1, Nodal, Shmt1, Fbxl3, Mob4, Elf3, Usp37, Gpt2, Hsf2bp, Hspe1,
Mtrnr2l7, Zcchc4, Ndufa10, Dlgap5, Bccip, Cab39, Zfp534, Cubn, Nbr1, Sdha, Pfkl, Kat6b, Ooep, Nid1, Rps24, Rpl28-ps1, Tsc22d1, Tfcp2l1, Lama1, Rbm44, Tbc1d15, Rpl11, Uspl1, Xpo7, Pitpnc1,
Arf4, Stk25, Hsp90b1, Helb, Rps4x, Nlrp12, Sf3b1, Dgkd, Rpsa, Slc39a14, Pclaf, Clk1, Ccnf, Fam3c, Rpl27a, Arpc2, Tasor, C2cd5, Mycn, Mcm10, Znf41-ps, Rps21, Actr3, Aldh18a1, Nisch,
Hspd1, Sgo2a, Cnot9, Ddx23, Hspa9, mt-Co1, Cpt1a, Cdkn1c, Chd2, Hnrnpa2b1, Dppa5a, Cul3, Ddit4, Eif4a1, Creb1, Anp32e, Gm17132, Tex14, Glud1, Slc1a5, Gm8203, Xpot, Ankzf1, Ptma, Rpl35a,
Ncoa4, Tinf2, Gstp1, Supt16, Smc1a, Apex1, Top1, Yme1l1, Yars1, Trap1, Rest, Rpl32, Nap1l1, Mcm4, Mff, Set, Gm3052, Rpl23, Kcnk5, Glyr1, Dock6, Fzd7, Arhgap11a, Rps26, Poglut1,
Ly75, Ivns1abp, Tdh, Dennd6a, Ghitm, Kdm4a, Chd8, Capn5, Irf2bpl, Atp5po, Rpl23a, Myo1f, Nr0b1, Dhx15, Pi4k2b, Eno1b, Ogdhl, Fzd5, Inhbb, Tmbim6, Slc7a1, Hdlbp, Klf5, Ndufs1, Zmym2,
Slc7a3, Rpl34-ps1, Ajuba, Spry2, Inpp5d, Tonsl, Smc3, Adk, Srsf5, Rplp1, Ints6, Gprasp1, Hbp1, Rpl31, Ap3b1, Zfp981, Farsb, Eef1a1, Pask, Eif5a, Stk17b, Glo1, Osgep, Rps3, Gigyf2,
Rps15a, Cul2, Esrrb, Ing5, Cth, Fgf4, Nono, Tm9sf2, Elp3, Pdia3, Vasp, Vdac2, Paics, Gtf3c3, Etaa1, Rps7, Gm29216, Orc2, Myo1b, Ddx18, Ints7, Tsn, Trip12, Rplp0, Zfp991,
Kdsr, Fscn1, Wdr12, Hnrnpl, Atp6ap2, Gars1, Ttll4, Smcr8, Rps6ka2, Slc38a2, Rpl17, Top2a, Rpl19, Hsph1, Lrrfip1, Rps25, Mybbp1a, Slc3a2, Ctsl, Psmb5, Sugt1, Fos, Scpep1, Tkt, Hnrnpa1,
Psmc6, Pnma2, Aff1, Eif4a2, Phf11d, Rps16-ps2, H1f1, Cenpf, Kat2a, Lin28a, Prmt5, Sesn2, Tpt1, Sumo1, Pabpn1, Safb, Hnrnpul2, Bclaf1, Mid1, Tmed2b, Usp11, Cobl

Study: GSE67691
